Organism: Homo sapiens
Source: Enrichr library LINCS L1000 Chem Pert Consensus Sigs
Set type: genes differentially expressed after treatment with a drug or compound
Resource: https://maayanlab.cloud/sigcom-lincs/#/Download

Up-regulated or higher (245):
APEX1, RSL1D1, EIF5A, DDOST, PLN, BCR, TYMS, TLR4, MEIS2, FOXA2, NRGN, CHL1, FCN1, TNFRSF11B, LMO4, COPS2, IFRD2, ELP5, RSL24D1, CTSH, RAB38, YME1L1, IDE, TNFAIP8, SRSF1,
TMEM135, KHDRBS3, PTP4A1, RPS26, IL17RB, SFRP1, ANXA6, ASCL1, CITED2, FGF13, TBL1X, PROM1, TUBB2A, FAM171A1, CLDN10, WFDC2, PITX1, PGC, RPL36AL, FOXC1, HTR2B, RRM2, GUCY1A1, EREG, GATA6,
HLA-DQB1, MMP12, PLBD1, SELENOP, IMPDH2, PTGIS, EIF4B, TPD52L1, MNDA, RPL36, CENPU, ACTB, PHB2, SLC4A1, RBM34, HIPK3, ATP5F1C, GINS2, FOXF1, RBM3, CCNB1IP1, NSA2, MEX3D, MYO5C, CDK2AP1,
RPL26, GNPTAB, CTSE, RPL14, TCN1, RIPOR2, PTGER3, HNMT, CADM1, GLRX5, DNAJA3, SULT1C2, FZD4, LIPT1, ALDH3A1, STK39, AK4, SLC5A6, ORC4, ABAT, DEPTOR, CHPT1, AKAP12, RAB4A, RBP1,
R3HDM4, GAB2, CREB3L2, TOMM20, CAPN6, HS3ST1, RHOB, LTA4H, EIF5B, TPGS2, NMD3, SERP1, ATAD2, AGR2, TYRP1, ITGB3, NFATC4, HMGB2, LST1, DUSP6, MS4A6A, LTBP3, IFITM3, PRDX2, GALNT10,
PDAP1, TIMM9, GNA11, TREM1, SERPINB1, ODAM, NPC2, TPM4, GPC3, RAB23, PRC1, GNG7, CAPRIN1, CST3, HIGD2A, F13A1, F5, PRKCA, ARPP19, HDGFL3, GPC4, CAPZB, PARM1, SET, ALDH1A3,
NUSAP1, ZWILCH, TFF1, TNC, SULF1, BMP4, MAX, KDELR3, IMPA2, FHIT, POSTN, E2F2, CRIP1, ITPR1, VCAN, ISL1, TCF7L2, CCNA2, CEP55, PRR7, SORBS1, FAIM, PTPRN2, OXA1L, SPOCK1,
DAZAP2, GYG1, ZNF91, NR2F2, ATP5F1A, NEBL, PLOD2, DLGAP5, MRPL42, ALDH1A1, IDH2, METRN, MRPL3, EPHA3, MDFIC, CA2, CRYL1, COL9A2, NCOA4, GLUL, DLST, DGLUCY, COX7A2L, POLR1D, S100P,
SRC, LMO3, SMAGP, RAD23B, SLC6A14, MUC5AC, KIF20A, GAPDH, SLC4A4, CIT, YAP1, DIRAS3, CDC20, HSPA8, REG3A, ESD, SPINK1, NPM1, HSPA14, IGFBP5, VAV3, SLC22A3, PF4, TKT, RARRES1,
PCLAF, KIT, ASF1B, PRR15L, RAD51C, DUT, IQGAP2, LYRM4, NQO1, NPR3, NACC2, NPY, PDIA3, COL4A3, SERPINA3, DHRS3, SLC44A4, BSPRY, CDC50A, MGP

Down-regulated or lower (245):
ABCG1, ABHD6, ACAT2, ADAM23, ADARB1, ADD3, ADGRG2, ADIRF, ADO, ADRB2, AGTR1, AKR1B1, ANPEP, ANXA1, APMAP, APOD, AQP3, ARHGAP29, ARNT2, ASS1, ATF3, BACH2, BANP, BASP1, BCAM,
BCAP31, BCHE, BCL3, BGN, BID, C1QB, C3, C4BPA, CALML3, CAMSAP2, CARD10, CAV1, CCL20, CD40, CD55, CDH1, CDH5, CEACAM7, CELSR1, CHD1L, CHST1, CLDN5, CLIC5, COL14A1, COL7A1,
CPS1, CTH, CXADR, CXCL14, CYB5R1, CYP4B1, DAPP1, DCLK1, DCN, DEGS1, DMD, DNAJC12, DOCK4, DOCK9, DSP, DUSP5, EFNA1, EHD3, EMP1, ESR1, EXT1, F2RL1, FABP4, FBXW12, FCGBP,
FCN3, FDPS, FEZ1, FGFR2, FHOD3, FKBP4, FST, FUT1, FXYD1, FXYD5, FZD10, GABRE, GADD45A, GAS6, GJA1, GLA, GNG11, GPNMB, GRB7, GSDMB, GUSB, HABP2, HBEGF, HSD17B2, HSPA1A,
IDH1, IER5, IGF2BP3, IKBKE, IKZF1, IL1B, IL32, INHBA, IPO13, ITM2A, JAG1, JCHAIN, KCNJ2, KIAA0930, KRT13, KRT14, KRT15, KRT17, KRT19, KRT23, KRT5, KRT7, KRT8, LAMA5, LAMB3,
LAMP5, LAP3, LIMA1, LPL, LTBP4, LY75, LY96, LYPD3, MAFF, MAGEA1, MAGEA12, MAGEA3, MAGEA6, MAST2, MAST4, MCAM, MEST, MGLL, MLLT11, MMP19, MT1M, MT1X, MTMR9, NEDD9, NELL2,
NFATC3, NIT1, NNMT, NOTCH1, NSDHL, NTRK2, NVL, NXN, PANK2, PAPSS2, PCK1, PDGFRL, PELI1, PERP, PIK3CA, PIM1, PIP, PKP2, PLA2G4A, PLAC8, PLAU, PLEKHM1, PLXNA1, PLXNC1, PRSS21,
PSMD4, PTHLH, PTPRK, PUF60, RABAC1, RAPGEF5, RASIP1, RBCK1, RBM26, RBM6, RELN, RFTN1, RGCC, RGS16, RIN2, RND3, RTN2, S100A8, S100A9, SCGB1D2, SCGB2A1, SCGB2A2, SCPEP1, SDC1, SEMA6A,
SFN, SGK1, SIK1, SLC20A1, SLC23A2, SLC30A1, SLC35G2, SLC38A2, SLC43A3, SLCO3A1, SLPI, SMYD3, SNAI2, SRGN, SRPX, ST6GALNAC5, STAB1, STK10, STUB1, SWAP70, TACSTD2, TAP1, TCF4, TCF7, THAP11,
TKTL1, TNFRSF25, TNNT1, TP63, TPST2, TRIM29, TSPAN13, TSPAN7, TSPO, TYROBP, UBA1, UPK3B, VEGFA, VNN1, WASF1, WDR26, WDTC1, ZFPM2, ZNF160, ZNF586

Set: Carprofen
